Set: 4 Skin Biopsy (Non-Lesion) 16hrs GSE47944
Species: Homo sapiens
Database: Enrichr library RNA-Seq Disease Gene and Drug Signatures from GEO
Study: GSE47944
Set type: genes differentially expressed between conditions of a GEO RNA-seq study
Resource: http://www.ncbi.nlm.nih.gov/geo/

Up-regulated or higher (497):
PSMA7, SOX9, RPL26, EIF3E, RPSA, SPTBN1, ZFR, ANXA3, KRT10, WDR82, MTATP6P1, RPLP1, WDR1, EPRS1, FBN1, CTSV, HSPH1, RPS16, ANXA1, SPARC, ACSL3, CAV1, EWSR1, CDC37, PRPF40A,
MT-ND3, FLNA, LGALS1, TXNDC5, CLCA2, CLIC4, COL1A1, UBQLN1, GSPT1, ACSL1, PHB2, TARS1, UBE2D3, PTP4A2, SLC3A2, MBNL1, IFRD1, STIP1, FTH1, B2M, ERO1A, RPS23, ETS1, PLXNA1, PDIA3,
DHCR24, CYCS, S100A10, RPS5, LRRFIP2, KRT79, SLC38A1, KRT5, GPNMB, SERBP1, OAS2, MT-CYB, CAV2, STRAP, CAVIN1, SRSF1, LAMB3, HNRNPU, CDC42, BTF3, MYC, SET, HNRNPK, DDX5, MARS1,
VCAN, CALML3, RPN1, RPL28, FAT1, NOP56, HMOX1, MT-ATP8, HSPB1, MT-ND5, MAP1B, RPL14, DAB2, TUBA1C, RAN, SOD2, HNRNPA1, FADS2, SLC7A5, ILF3, KIF1C, NAP1L1, TUBB4B, CD59, FADS1,
SCD, S100A14, EIF5A, RANBP2, THRAP3, RPS25, RPS2, RPS15A, MT-ATP6, PTGES3, TRA2B, HSPA9, FAU, TKT, DDX21, KTN1, RPL22, AC010970, HECTD1, SFPQ, TNPO1, EIF5, MYL6, MTRNR2L1, RPL29,
RPS27A, FKBP1A, HNRNPC, CHI3L1, HERPUD1, CSRP1, KRT6B, ATP5F1B, CDV3, SRM, OAZ1, NACA, TIMP3, CTSB, HSP90AB1, HNRNPAB, RPS13, RANGAP1, BLTP2, YWHAQ, RPS19, MRFAP1, ARCN1, RPL18, MYL12B,
CALD1, PKP3, COL6A1, HNRNPH1, RAB6A, NME2, NFE2L1, CNBP, ANXA5, SRXN1, RPL24, TRIO, SLC25A5, OAS3, NARS1, CCT7, TGFBR2, RPL35, UNC5B, TMSB10, PDIA4, MUCL1, GDI2, HSP90AA1, RPS15,
MAT2A, CLU, PDIA6, ILF2, LYPD3, WARS1, TNC, RPL32, RPL12, FAM120A, IPO7, EIF3J, FLII, ANXA2, RPL27, NOLC1, ARHGDIA, LGALS7B, DNAJC10, TRIM28, LMNA, RPL27A, IFI6, TYMP, CLDN1,
ANP32B, RPL5, SLC25A3, RPL15, BRD2, CSDE1, AHR, CAP1, LAD1, KIF5B, FASN, MSN, HYOU1, RPL6, DDR2, YWHAG, LARP1, CD164, TMED2, IPO5, RHOA, TACSTD2, PRDX1, SON, TRAM1,
RPS17, SLC1A5, CKAP4, PCBP1, TOMM70, EIF4G2, PICALM, EFNB2, UBB, SPRR4, PSME3, PLPP3, MTHFD2, GADD45A, XRCC5, HNRNPDL, IL6ST, IRAK1, RBM3, MFN2, MGST1, HNRNPA3, RPLP2, TOP2B, SEL1L,
HSPA5, RTN4, DBI, ATP2A2, CFL1, HDGF, BSG, ITGA3, ACTR2, MT-ND4L, MYO10, PRRC2C, EIF3A, HSPD1, SF1, PEA15, LRRFIP1, TNFRSF12A, DST, MLEC, PA2G4, NPM1, PFN1, COL15A1, PRG4,
HSP90B1, SARS1, GNAS, CCT3, DSG3, CALU, TUBB6, VIM, NAA50, HNRNPF, SLFN5, SURF4, TUBA1B, FUS, RPL30, CSE1L, YARS1, CAPRIN1, RPS12, PRRC2A, RPL36, CALM2, NUCLEOLIN, DCD, HMGA1,
GOLGA4, FTL, EEF1D, S100A2, HMGB1, HNRNPM, BCLAF1, CAST, ADAR, RPL11, NOL6, RPS8, TPM3, RPL8, EIF5B, ALOX15B, ACTN4, CANX, ACTG1, TRIB3, MT-ND2, MT-CO3, KRT7, C1QBP, CLUH,
TCP1, HSPA4, MATR3, PALLD, FEM1B, SYNE2, SLK, LPIN1, MT2A, IFFO2, PTMA, PLS3, DNAJA1, SRSF3, SQSTM1, STAT1, MYH9, PALM2AKAP2, NES, KLF6, RPL13A, SPAG9, TIMP1, XPOT, CST6,
CSTB, EIF4A1, SYNCRIP, PRNP, TPT1, SETD7, RPLP0, EIF1AX, WDR43, ACTB, PRKDC, PCYT1A, TRIM29, RND3, MT-CO2, RACK1, RSAD2, PYGB, KPNB1, TMEM43, COL3A1, CCT8, IL1R1, ZFP36L2, NUFIP2,
CCND1, ARF1, RPL41, UBC, PSAT1, NIBAN2, HDLBP, SERP1, MCL1, SRRM2, IFI16, PRRX1, MYL12A, MTRNR2L12, SESN2, HR, IFIT3, SBDS, NIBAN1, ITGA2, RPL21, ATF4, S100A11, KLHL21, MCAM,
G3BP1, HSPA8, EIF3C, ACTR3, PCDHGC3, RPL4, PTBP1, SERPINH1, RPL19, MT-CO1, LRRC59, ACSBG1, MAP4K4, RPS6, BZW1, HNRNPR, DCN, RPL17, ETF1, RPL23AP42, RPS28, GNAI2, GNB1, PLP2, COL6A2,
RPL9, EEF2, CALR, YBX1, YWHAZ, CAPN2, ELOVL5, DCT, EIF3B, S100A6, SRP72, TWF1, RPS10, PTX3, RCN1, ARPC2, FN1, HIF1A, CCT6A, IARS1, RSL1D1, FKBP4, SSR3, SRSF2, PPIB,
RPS7, SERPINB5, RBM8A, SEC61A1, SLC7A1, DNAJC3, RPL7L1, UBA52, MX1, TPM4, CLIC1, PLEC, APP, S100A16, MT-ND4, MAZ, RPS27, CCT2, RPS20, TM4SF1, RPL37, ITGB1, TAGLN2, RPL10, P4HB,
PHB1, PECAM1, TXNIP, TRIP12, ITPRIPL2, SLC39A14, HNRNPA2B1, EIF4G1, TMSB4X, IGFBP5, ARF4, XRCC6, YWHAB, CD44, EIF3M, PPIA, RPS24, GARS1, ATP1B3, CCT5, EEF1B2, MT-ND1

Down-regulated or lower (497):
ABCA12, ABLIM1, ABTB3, ACKR3, ACOX1, ADCY7, ADGRD1, ADGRG6, AHDC1, AHNAK, AHNAK2, AK4, AKAP12, ALDH1A3, ALDOA, ALDOC, ALOX12B, ALOXE3, ALS2CL, AMPD3, ANGPTL4, ANKZF1, APLN, AQP1, AQP3,
ARHGAP32, ARL4A, ARLN, ARRDC3, ASPRV1, ATG16L2, ATP11B, ATP1A1, ATP2B4, ATP2C2, ATP6V1A, AZGP1, BCL6, BDH1, BDKRB2, BHLHE40, BNIP3L, BTG2, C3, CA12, CA9, CALML5, CARD14, CARHSP1, CASP14,
CCL22, CD24, CD74, CDH3, CDKN1A, CDSN, CEMIP, CERS3, CH507-42P11, CLK1, CLTC, CNFN, CNOT12, COL17A1, COL6A3, COPA, COXFA4L2, CP, CRAT, CRISPLD2, CRYAB, CRYBG2, CSTA, CTDSP2, CTNNA1,
CTNNBIP1, CTNND1, CTSA, CTSL, CXADR, CXCL8, CYGB, CYP1A1, CYP1B1, CYP4F22, CYTH1, DAAM1, DDIT4, DDX17, DDX3X, DEFB103B, DEGS2, DENND2C, DHCR7, DLL1, DMKN, DNAJB1, DNAJB6, DSC1, DSC2,
DSG1, DSP, DUOX1, DUSP1, DYNC1H1, ECM1, EEF1A1, EEF1G, EGFR, EGLN1, EGLN3, EHF, ELMOD1, ELOVL1, EMP1, ENDOU, ENO1, ENO2, EPN3, EREG, ETS2, EVL, EVPL, F2RL3, FABP5,
FABP5P7, FAM162A, FAM219A, FAT2, FBLN1, FBLN2, FCHSD1, FDFT1, FDPS, FGF11, FLG, FLG2, FLNB, FLNC, FOS, FOSL2, FOXN3, FRY, FSCN1, FXYD3, GAPDH, GAS7, GBA1, GJA1, GJB2,
GJB6, GLTP, GM2A, GNB2, GOLGA8A, GPI, GPR68, GPRC5C, GPX3, GREM1, GRHL3, GRN, GSDMA, GSDMC, GYS1, HAL, HAS3, HCAR2, HCAR3, HDAC5, HEPHL1, HK1, HLA-A, HLA-B, HLA-DQA2,
HLA-DRA, HMGCR, HOPX, HSPA1B, HSPA6, IDE, IDH2, IER3, IGFBP3, IGFBP4, IGSF3, IL1A, IL1RN, IL20RB, IL22RA1, IL36G, IL36RN, IL6, INHBA, ITGA5, ITM2B, ITPRIP, ITSN2, IVL, JUP,
KANK1, KBTBD11, KCTD11, KDM3A, KDM5B, KDM5C, KIAA1671, KIF13B, KLF4, KLF5, KLK11, KLK5, KLK8, KPLCE, KPRP, KRT1, KRT16, KRT17, KRT2, KRT25, KRT27, KRT31, KRT33B, KRT34, KRT35,
KRT6A, KRT71, KRT77, KRT78, KRT80, KRT81, KRT83, KRT85, KRT86, KRTAP1-3, KRTAP1-5, KRTAP11-1, KRTAP3-1, KRTAP9-2, KRTDAP, KSR1, LCE1A, LCE1B, LCE1C, LCE2B, LCE2C, LCE3D, LCE3E, LCE6A, LDAF1,
LDB1, LDHA, LDLR, LGALSL, LIF, LITAF, LMO7, LORICRIN, LPIN3, LRBA, LRP10, LRP4, LRRC15, LRRC32, LSP1, LY6G6C, LYNX1, LYPD5, MAB21L4, MACF1, MAF, MAP3K1, MAP3K6, MAP3K9, MAP7D1,
MEDAG, MIDEAS, MINK1, MKNK2, MMP1, MMP2, MMP3, MMP9, MPZL2, MPZL3, MTCO3P12, MTRNR2L10, MTRNR2L4, MTRNR2L6, MTSS1, MVD, MXI1, NAMPT, NBEAL2, NCCRP1, NECTIN1, NECTIN4, NFE2L2, NHSL3, NID1,
NLRX1, NOD2, NOL3, NOTCH3, NPAS2, NPEPPS, NR1D1, NUMA1, OGA, OGT, OVOL1, P4HA1, PABPC1, PADI1, PDK1, PDPN, PDZK1IP1, PER1, PERP, PFKFB3, PFKFB4, PFKL, PFKP, PGAM1, PGK1,
PGLYRP4, PGM2, PI3, PIK3C2B, PIM1, PKD1, PKM, PKP1, PLA2G4B, PLA2G4D, PLA2G4E, PLAGL1, PLD1, PLD2, PLEKHA1, POU2F3, PPARD, PPFIBP2, PPL, PPP1CB, PPP1R13L, PPP1R3B, PPP1R3C, PPP2R2C, PROM2,
PRR9, PRSS53, PSAPL1, PTGES, PTGIS, PTGS2, PTK6, PTPRF, PYGL, QSOX1, RALGAPA2, RALGDS, RAPGEFL1, RASSF5, RGPD6, RHCG, RNF144B, RORA, RP1-20N18, RP11-468E2, RPL3, RPL7, RPL9P8, RPS29, RPS3,
RPS4X, RRAGD, S100A7, S100A7A, S100A8, S100A9, SACK1A, SACK1G, SAT1, SBNO2, SBSN, SCNN1A, SDC1, SDR9C7, SEMA4A, SEMA4B, SERPINA12, SERPINB1, SERPINB13, SERPINB2, SERPINB3, SERPINB4, SERPINB7, SERPINE1, SFN,
SH3BP2, SH3PXD2B, SLC10A6, SLC16A1, SLC22A23, SLC2A1, SLC2A3, SLC38A2, SLC39A10, SLC43A3, SLC45A4, SLC5A3, SLC6A6, SLC6A8, SLC7A8, SLCO4A1, SLPI, SLURP1, SMAD3, SMTN, SNX33, SPINT2, SPRR1A, SPRR1B, SPRR2A,
SPRR2B, SPRR2D, SPRR2E, SPRR2G, SPTBN2, SQLE, SREBF2, STAT3, STC1, STEAP4, STK24, STRN, SULT2B1, TCAF2, TCHH, TECR, TEX2, TGFA, TGFB1, TGM1, TGM2, TGM3, TGM5, THBD, THBS1,
THBS2, TIAM1, TIPARP, TLE3, TMBIM1, TMEM123, TMEM154, TMEM184A, TMEM40, TMEM45A, TMPRSS13, TMPRSS4, TNS1, TNS4, TNXB, TOM1, TOM1L2, TPI1, TPRG1, TRIM16, TUBA4A, TUBB2A, TUFT1, UBR4, UGCG,
UGP2, UGT1A7, UNK, USP32, VEGFA, VKORC1, VSIG10L, WASF2, WASH5P, WBP2, WFDC5, WNK1, WSB1, WWC1, YBX3, YEATS2, YPEL2, ZFP36L1, ZMIZ1, ZMYND8, ZNF185, ZNF395
